Organism: Homo sapiens
Source: Enrichr library LINCS L1000 Chem Pert
Set type: genes differentially expressed after treatment with a drug or compound
Resource: https://clue.io/

Up-regulated or higher (3):
INF2, ITGB1BP1, LOX

Down-regulated or lower (1):
CD3E

Gene set: CPC020 VCAP 24H-nafcillin sodium salt monohydrate-10.0
